Gene list: DAC-3
Species: Homo sapiens
Database: Enrichr library LINCS L1000 Chem Pert Consensus Sigs
Set type: genes differentially expressed after treatment with a drug or compound
Resource: https://maayanlab.cloud/sigcom-lincs/#/Download

Up-regulated or higher (248):
ABCA8, ACAT2, ACLY, ACTB, ANKRD10, APOBEC3B, ARHGDIB, ARL6IP1, ASF1B, ASPH, ASPM, ATAD2, ATP6V0E2, BHLHE41, BRCA1, BUB1, C1RL, C1S, CADM1, CALML5, CALR, CANX, CAPN3, CCNA2, CCNB1,
CCNB2, CCNE2, CD59, CDC25B, CDC6, CDCA3, CDK2, CDKN1B, CDKN2C, CENPE, CENPF, CENPU, CEP55, CETN2, CHEK1, CHEK2, CHI3L1, CHI3L2, CHN1, CIT, CKAP2, CKS2, CNR1, COL4A2, COMMD10,
COPS7A, CP, CRABP1, CRYAB, CSRP1, CTSE, CX3CL1, CXCL14, CXCL5, CXCR4, CYB561, DBI, DHCR24, DHCR7, DHFR, DKK1, DLGAP5, DMBT1, DST, DTL, EBP, ECT2, EIF5, EML4, F8,
FABP7, FADS1, FADS2, FANCI, FBXO5, FEN1, FGFBP1, FOLR1, FOXF2, FOXM1, FXYD3, GABRP, GALNT3, GAP43, GINS1, GINS2, GNAS, GPM6B, GPR88, GRB10, GTSE1, HELLS, HES1, HIGD1A, HMGA2,
HMGB3, HMGCR, HMGCS1, HMMR, HOMER2, HOXA10, HPGD, HSPA8, IDI1, IFIT1, IKBKE, IL6ST, INSIG1, ITGB1BP1, KIF11, KIF15, KIF20A, KIF23, KRT14, KRT17, KRT5, KRT6A, KRT6B, LAMA3, LGALS3BP,
LMNB1, LSM4, LSM5, LTF, LUM, LYN, LYPLA1, MACF1, MAD2L1, MAMLD1, MCM3, MCM4, MCM5, MIS12, MKI67, MLC1, MMP7, MREG, MRPL15, MSMO1, MT1F, MUC5B, MYBL2, MYBPC1, MYCBP,
NDC80, NEK2, NGRN, NPDC1, NPY, NSDHL, NTRK2, NUP107, OIP5, PARP2, PBK, PCLAF, PCNA, PDIA5, PFKFB3, PI3, PITX1, PKM, PKP1, PLAT, PLCB1, PLEKHB1, PLK1, PLP1, PNISR,
POLD3, POLE2, POLE3, PON2, POSTN, PRC1, PRKD3, PSMA4, PTHLH, QKI, RAD51, RAD51AP1, RAMP3, RBBP8, RDX, RELB, RFC3, RFWD3, RGS20, RGS5, RHOA, RHOBTB3, RNF19A, ROPN1B, RPA3,
RRM2, RTN2, S100A7, SACS, SCARB1, SCD, SERPINA3, SFN, SFRP1, SFTPB, SHCBP1, SKP2, SLC34A2, SLC39A6, SOX9, SPARCL1, SPC25, SPOCK2, SPRR2B, SQLE, SRP9, ST3GAL5, SUB1, SUV39H1, SYNM,
TACC3, TAGLN2, TBX2, TCN1, TGFBR2, TK1, TNC, TNFAIP2, TP63, TRAM1, TRIM29, TRIP13, TSPYL5, TYRP1, UBE2A, UCP2, YWHAH, ZBTB20, ZDHHC6, ZFAND6, ZIC1, ZNF107, ZWILCH

Down-regulated or lower (244):
ACADVL, ACD, ACTC1, ADA, ADA2, ADCY9, ADGRE5, ADIRF, ADM, ADRB2, AEBP1, AGR2, AKAP12, AKAP8L, ALB, ALCAM, ALDH3A2, ALDOB, AMOTL2, ANG, ANKRD11, APOC1, ARG2, ASMTL, ASNS,
BID, BIK, BLNK, BLVRB, BTG1, C7, CBS, CCL4, CCL5, CCN2, CCNB1IP1, CCNG2, CD2, CD200, CD40, CD44, CD8A, CDH11, CDH16, CDKN1A, CDKN1C, CDS1, CEACAM5, CEMIP, CERS6,
CHN2, CHST12, CILP, CLDN3, CLDN4, CLGN, CLMN, CLSTN2, COL10A1, COL11A1, COL14A1, COL9A2, COMP, CPT1A, CRYM, CST1, CTH, CYFIP2, CYP1A1, CYP2E1, DACH1, DACT1, DCN, DDB2, DDIT4,
DMAC2L, DNM1L, EDEM1, EIF1AY, EIF1B, EIF4EBP1, ELOVL4, EMX2, ENOPH1, ENPP1, EPS8L1, ERBB2, ESD, ETS2, F2RL1, FAM117A, FCER1G, FGFR4, FHL2, FIS1, FOXN3, FTH1, FXYD5, GADD45A, GATA2,
GCH1, GDF15, GM2A, GRN, GSTM3, GZMA, GZMB, HBD, HILPDA, HLA-DQA1, HMOX1, HOXB2, HOXC10, HOXC6, HTRA1, ID2, IDO1, IFI30, IGF2R, IGFBP3, INHBA, INPP4B, ITIH3, KHDRBS3, LGALS2,
LOXL1, LRRC15, LRRC17, LTA4H, MAGEA12, MAGEA3, MAOA, MBP, MEF2C, MXRA5, MYO1D, NCAM1, NCF2, NEBL, NECAB3, NEFH, NELL2, NID2, NOSIP, NPIPB3, NPTX2, NRN1, NUPR1, OSR2, PACSIN3,
PCCA, PCK1, PCK2, PCLO, PCOLCE, PDCD4, PDGFC, PEG3, PGLS, PIK3C2B, PLAC8, PLBD1, PLCG2, PLD3, PLIN2, PLK2, POLR1D, PPFIBP1, PPFIBP2, PRF1, PRKAR2B, PRKCZ, PROCR, PROM1, PRSS8,
PTGER3, PTGIS, PYCR1, RARRES2, RASL11B, RGS10, RGS2, RNF43, ROBO1, RPS27L, RPS4Y1, S100A8, SCNN1A, SCPEP1, SEM1, SEMA3C, SEMA4D, SEPHS2, SERPINB2, SFRP4, SH3BP4, SHMT2, SHTN1, SIM2, SINHCAF,
SLC25A6, SLC35A3, SLC35F2, SLC38A2, SLC3A2, SLC7A1, SLC7A11, SNAP25, SNCA, SNRNP200, SORBS2, SPAG16, SQOR, STC2, STEAP1, STIMATE, STK26, SYT1, TARP, TENM3, TENT5A, TFF1, THAP11, THBS1, THBS2,
TLE1, TMEM131, TNNT1, TRIB3, TSC22D2, TWF2, TWIST1, TXNRD1, VLDLR, VPS51, VSNL1, WASHC4, YPEL5, ZKSCAN1, ZMAT3, ZNF394, ZNF586, ZNF652, ZNF91
